Organism: Homo sapiens
Source: Enrichr library LINCS L1000 Chem Pert
Set type: genes differentially expressed after treatment with a drug or compound
Resource: https://clue.io/

Up-regulated or higher (85):
SLC38A6, SLC35E2A, SIKE1, ZNF586, CCL25, SSTR3, HOMER2, RIMS2, SOD2, ENSA, CACNA2D2, SLC22A1, NQO2, RFPL2, PLXNB1, RPL18, PLXNA1, IGFBP2, RPL31, SH3BP5, POLR3F, BCKDK, DICER1, HLF, PLP1,
MPC2, CACNA2D3, PLSCR2, PHGDH, CACNA1I, ARID5B, FOXC2, CERS4, CACNG5, ABCA5, SPN, FAM149B1, CCR9, ABCC8, RASA1, SQLE, PLXDC1, POLD4, RETREG2, IGHM, CEP68, SIRT3, PODNL1, IGFBP1, PODXL,
KLHL21, EN1, ATP2C1, SRPK3, CD44, SLC3A2, ADH5, CRTAP, BSPRY, CLU, MIA2, HEBP1, SYK, ERC2, HSP90B1, ATP5MJ, SPPL2B, APOE, MELK, SLC38A7, C5, CNTN1, RNASEH2A, PLS3, RFX1,
ADAMTS7, SRC, HNRNPH2, HSPH1, NPRL3, SLC30A10, PTK2B, SERPINB3, ZC3H7B, SLC29A1

Down-regulated or lower (11):
ANAPC5, ANGPT2, BCKDHB, CDK10, ECEL1, FAM234B, IGFALS, ITFG2, PCMT1, PDE4DIP, TM4SF1

Set: CPC007 HT29 6H-ncgc00188535-01-10.0
